CPC009 HEPG2 6H-BRD-K74690444-10.0
Homo sapiens, Enrichr library LINCS L1000 Chem Pert

Set type: genes differentially expressed after treatment with a drug or compound
Resource: https://clue.io/

Up-regulated or higher (86):
PPID, GPR137, ZNF768, UTP14A, CCR9, IDS, CARMIL1, SH3BP5, RECK, NPTN, SLC5A6, KARS1, HNRNPAB, NABP1, GABRB3, KIF15, NR0B1, TGM3, ABCA1, KCND3, ARL6IP1, SMNDC1, CEP76, ALG8, ATP11A,
PTPA, TBC1D1, PPIA, LLPH, GLO1, PATJ, KIRREL1, BAZ2A, HIGD2A, IL6ST, KIF5C, RAC2, HNRNPH2, NR0B2, FGF5, EPOR, REEP4, JPT2, BCLAF1, CCDC59, FBXL12, KNG1, CHD8, AP4E1, PRCP,
AQP1, ARIH1, SMYD3, SLC14A2, CDC40, STC1, ATP2B3, ZNF783, FLJ42627, INF2, PGGT1B, GPER1, CAPN10, HIGD1B, DKK3, AKR1B1, EIF3G, C1orf35, HTR5A, GPR63, CACNG5, NPEPL1, CACNG4, PTPRF, PRPF18,
FAM149B1, APBA1, CYP51A1, IQCH, CPD, LRBA, RPA1, C11orf71, LAP3, PLCE1, ZFAND5

Down-regulated or lower (93):
- ABCD1 (ATP binding cassette subfamily D member 1)
- ABHD5 (abhydrolase domain containing 5, lysophosphatidic acid acyltransferase)
- ADH1B (alcohol dehydrogenase 1B (class I), beta polypeptide)
- AKAP13 (A-kinase anchoring protein 13)
- AKR1C1 (aldo-keto reductase family 1 member C1)
- AMOT (angiomotin)
- ANKRD12 (ankyrin repeat domain 12)
- ANXA11 (annexin A11)
- APC (APC regulator of Wnt signaling pathway)
- API5 (apoptosis inhibitor 5)
- APRT (adenine phosphoribosyltransferase)
- AQP1 (aquaporin 1 (Colton blood group))
- ATXN7L1 (ataxin 7 like 1)
- BABAM2 (BRISC and BRCA1 A complex member 2)
- BBIP1 (BBSome interacting protein 1)
- BEX4 (brain expressed X-linked 4)
- BZW1 (basic leucine zipper and W2 domains 1)
- CALD1 (caldesmon 1)
- CAPNS1 (calpain small subunit 1)
- CASKIN2 (CASK interacting protein 2)
- CASP10 (caspase 10)
- CCDC91 (coiled-coil domain containing 91)
- CCR2 (C-C motif chemokine receptor 2)
- CD55 (CD55 molecule (Cromer blood group))
- CD7 (CD7 molecule)
- CD81 (CD81 molecule)
- CDC14A (cell division cycle 14A)
- CDC27 (cell division cycle 27)
- CENPC (centromere protein C)
- CFLAR (CASP8 and FADD like apoptosis regulator)
- CLEC16A (C-type lectin domain containing 16A)
- CNOT3 (CCR4-NOT transcription complex subunit 3)
- CNOT8 (CCR4-NOT transcription complex subunit 8)
- CRB1 (crumbs cell polarity complex component 1)
- CRISP3 (cysteine rich secretory protein 3)
- CYREN (cell cycle regulator of NHEJ)
- DAXX (death domain associated protein)
- DDX19A (DEAD-box helicase 19A)
- DDX27 (DEAD-box helicase 27)
- DGCR8 (DGCR8 microprocessor complex subunit)
- DHRS2 (dehydrogenase/reductase 2)
- DNAJC4 (DnaJ heat shock protein family (Hsp40) member C4)
- DNAJC6 (DnaJ heat shock protein family (Hsp40) member C6)
- DNTTIP2 (deoxynucleotidyltransferase terminal interacting protein 2)
- DOCK6 (dedicator of cytokinesis 6)
- DTX3 (deltex E3 ubiquitin ligase 3)
- DYRK2 (dual specificity tyrosine phosphorylation regulated kinase 2)
- EGFR (epidermal growth factor receptor)
- EIF4B (eukaryotic translation initiation factor 4B)
- EML3 (EMAP like 3)
- ERAP1 (endoplasmic reticulum aminopeptidase 1)
- FAP (fibroblast activation protein alpha)
- FAT1 (FAT atypical cadherin 1)
- FLOT1 (flotillin 1)
- FPR3 (formyl peptide receptor 3)
- GCNT3 (glucosaminyl (N-acetyl) transferase 3, mucin type)
- GPAA1 (glycosylphosphatidylinositol anchor attachment 1)
- GSTZ1 (glutathione S-transferase zeta 1)
- H2AC8 (H2A clustered histone 8)
- HCG4B (HLA complex group 4B)
- HEG1 (heart development protein with EGF like domains 1)
- HHEX (hematopoietically expressed homeobox)
- HROB (homologous recombination factor with OB-fold)
- HSPH1 (heat shock protein family H (Hsp110) member 1)
- IFI44L (interferon induced protein 44 like)
- IGHM (immunoglobulin heavy constant mu)
- IL1B (interleukin 1 beta)
- IL1R1 (interleukin 1 receptor type 1)
- KPLCE (KPRP N-terminal and LCE C-terminal like protein)
- KXD1 (KxDL motif containing 1)
- LAMB4 (laminin subunit beta 4)
- MAP1LC3B (microtubule associated protein 1 light chain 3 beta)
- MELK (maternal embryonic leucine zipper kinase)
- NARS1 (asparaginyl-tRNA synthetase 1)
- NMT1 (N-myristoyltransferase 1)
- NRG1 (neuregulin 1)
- NRSN2 (neurensin 2)
- OPRM1 (opioid receptor mu 1)
- PPP1R17 (protein phosphatase 1 regulatory subunit 17)
- PRLH (prolactin releasing hormone)
- RETREG2 (reticulophagy regulator family member 2)
- RFC2 (replication factor C subunit 2)
- RPN1 (ribophorin I)
- RRN3 (RNA polymerase I transcription factor RRN3)
- RSRP1 (arginine and serine rich protein 1)
- SGF29 (SAGA complex associated factor 29)
- SLC26A1 (solute carrier family 26 member 1)
- STK38L (serine/threonine kinase 38 like)
- TFDP1 (transcription factor Dp-1)
- TMEM267 (transmembrane protein 267)
- TMT1A (thiol methyltransferase 1A)
- TSPAN4 (tetraspanin 4)
- XK (X-linked Kx blood group antigen, Kell and VPS13A binding protein)
